# SMC2

Organism: Homo sapiens
Source: Harmonizome dataset CM4AI KOLF21J CRISPRi Gene Perturbation Atlas
Set type: gene perturbation
Association: gene-gene perturbation associations by differential expression of gene A following perturbation of gene B
Measurement: gene expression by RNA-seq

structural maintenance of chromosomes 2. Members of the structural maintenance of chromosomes, or SMC, family (e.g., SMC1A; MIM 300040) are critical for mitotic chromosome condensation in frogs and for DNA repair in mammals.[supplied by OMIM, Nov 2010] (NCBI Entrez Gene Database, 10592)

Increased expression (314):
TBX6, DPP6, ZNF540, DHRS2, FRZB, IRF4, TFAP2E, CSGALNACT1, ARHGEF16, CFAP58, ABCC10, DEF6, ZNF607, PZP, ADM2, CDAN1, PILRA, SLC16A11, SCAMP3, ADAMTS4, MFNG, NAIF1, SLC22A6, GSTT2, GLIPR1,
TMEM225B, B3GNT4, TRIM45, PHETA2, DRC10, FNDC10, ZP3, SPMIP4, ANGEL2, SNPH, FBXO32, CRACDL, SPR, VAMP3, PPP1R9B, DHX58, MGAM2, CX3CL1, KLHL32, ARHGDIG, XAF1, FA2H, HRH1, TMPRSS11B, CCDC110,
AKAP3, ZC3H11A, AKAP6, NOTO, AGTR1, LRRD1, NPAP1, URM1, FAM184A, VAMP5, DIPK1C, H2BC10, CA9, MGARP, ADAMTSL1, FAM194C, PCDH9, WDR5B, GLIS3, TTLL2, PLK3, FBXO4, CC2D2B, SERPINE1, HYAL1,
NPRL3, RRAD, MRPL55, ZBTB47, ZBTB46, NME5, PAX3, CACNA1I, SULT1A3, PGAP3, PAPPA2, TIPIN, FAM3D, CSNK2A2IP, TMOD1, FDXACB1, POMGNT2, TRPC7, TNNC1, HTRA3, ELOVL2, POM121L2, PANX2, TMPRSS6, USP47,
SRPK2, MIOX, TMEM196, C6orf47, PWWP3B, SPMAP2L, RPS21-DT, IFT70A, CIMAP1D, C1orf202, LOC124902694, H4C4, H3C8, CCDC196, CATSPERZ, GARIN2, ERFE, INKA1, H1-3, PPP2R2B, DOK7, CMKLR1, MIB1, KCNG2, THPO,
PYDC1, LGALS7B, SLC25A10, TNFSF13B, PTPRB, EFHB, OR2A5, ELAVL3, ZNF177, NCAN, KRTDAP, NAAA, CDK8, LY6K, C4orf50, PCCB, PXDC1, NPIPB6, PABPC5, ZFP2, PRR4, TOM1, ESR1, SLC9A9, SLC9A3,
MC1R, DMBX1, PPP1R15A, TF, KRT15, GABRQ, MSR1, ECE2, STAB1, MOB3C, DLGAP1, TMEM74B, KLK7, KLK8, NTF4, NBPF9, KCNC3, SLC4A5, PIK3C2G, ADGRF3, CMPK2, FADS6, TBC1D26, MXRA8, AGR2,
HLA-DOB, FRS3, SIPA1L3, DACT3, CGRRF1, ALPK1, SMIM24, DGCR6, C2orf66, RNF128, PDZRN4, LAIR1, MAMLD1, TBXA2R, ENTPD3, BAHCC1, PLEKHN1, DCLK3, SNCB, EGR1, TTLL10, SYNM, TCEANC, LYG2, KLHL6,
SLCO2A1, CXCR4, OTUD7B, CPSF4L, HSPA1L, TEKT5, GPR78, CDK5R1, TSPEAR, NPY, BCL3, DGKI, ZNF365, RASGRF1, KLHL10, RDH16, ISLR2, CDH22, BCL2L14, CDRT15, LAMB2, SBSPON, ZPBP, GDE1, SETSIP,
NMNAT1, MMP28, DIO1, RASSF6, TSHZ1, CEND1, PLXNA4, ASNS, NRGN, LHX8, CTSV, SULT1C4, INCA1, SMAGP, PLAC1, FGF16, PDCD1LG2, FGF10, FSTL3, CYP4Z1, ABCD1, DND1, SMIM18, OR51I2, OCA2,
KCNK10, SCN1B, MEST, PPP1R3G, GREM2, IL17B, GLB1L, CLNK, RAB8B, SSC4D, SMC3, RORA, ARRB1, SLC75A1, VCPKMT, COL5A2, EPG5, CAMKK2, RAF1, TGFBI, LCLAT1, SPRED2, RADIL, CCDC194, C4orf36,
TRMT1, IARS2, PDIA5, PIGF, SP1, AIDA, NPIPA5, ZNF799, SPEF2, MYO15A, UAP1L1, MYOZ1, CD300A, UNC5A, XKR9, DENND2D, CEBPD, NTMT2, HHAT, WDR62, DOK6, SLC2A2, MUC4, SLC4A10, CYP46A1,
APOBEC2, H2BC12, OR2F1, CHST13, P3H4, ZGPAT, SF1, SLMAP, CDCA7, SLC25A12, TMEM203, COPZ1, SEC24A, PACSIN1

Decreased expression (189):
TTPAL, PCOLCE, IQGAP3, PKMYT1, TNNT2, PXMP2, PRMT8, SPINK8, ADORA2B, GTF2H4, MYRFL, PIGV, FST, SIRT3, GOLGA1, UBALD1, FAHD2A, IRF2BPL, SKA2, ZNF557, LIPI, TMEM150A, PIEZO1, ZNF684, CD40,
LY75, ICOSLG, RIPOR3, DUSP6, NDUFS6, TSPAN4, RBM8A, ITGAV, TMX4, INTS14, COQ5, PIBF1, ABCA5, LIPT1, SEC22A, ZNF670, LTN1, GOLGA8B, PPCS, CNDP2, TOPBP1, ANXA6, KIF3A, RPS20, NOP14,
CKAP2L, FAM20C, METAP1, SEMA6B, SMC4, RPL14, HMGCS1, RCAN2, H1-10, DCTN4, MAP4K2, EIF5A2, BORCS6, FBXO31, PLBD2, MTFR2, SLC25A19, EXD2, LRFN5, GTF2IRD2B, CC2D1B, CLDN19, VGLL3, NFIC, PCBD1,
CARMIL3, CFAP210, TSBP1, ETNK2, FYB2, BCHE, DYNLT2, IDO1, FMO5, ANGPT1, C7orf78, GPR3, COL6A6, PIGH, PLEKHG4, PET100, KTI12, ADAMTS9, ARHGEF5, DUSP18, LAMA3, ATP4A, NDST3, MRO, DUOX1,
FZD8, SUN2, PHYHD1, ANKRD7, LY6G5B, ZNF669, KLC1, ANGPTL4, SLC4A3, ZKSCAN2, PTPN3, AQP5, ADGRA2, TPRG1, KLF5, ZNF707, FRRS1L, UBE2D4, SPATA45, PYGO1, ASTE1, ZNF395, SLC68A1, DCHS1, MPZ,
NR4A2, CD36, DBNDD2, SDR42E1, MYO1F, PHAF1, GLG1, VPS13B, NFKBIL1, NIPAL2, CRYBB1, PRR16, CREBRF, GORASP1, H2AC4, FHIP1B, KLHL15, MYOZ3, PRKAB1, SLC9B2, BTN3A1, GNGT1, PRMT6, ATL1, GCA,
NFYA, CDC26, TNIP1, HLA-G, GUCY1B1, PDE7A, EFNB3, ZNF33A, TSPYL2, EVI5L, CCDC24, FASTKD3, ZNF689, RUMY4, RTN2, ZNF165, ADCK1, TRMT61A, ZBTB2, BAG3, LCA5, ZNF772, RNF212B, LRRN2, HEMK1,
CLK4, SMC1A, NFRKB, SCG3, MRPL44, CHML, GRIP1, PDLIM2, NAT10, JUP, MPHOSPH10, ENTPD7, PAFAH1B1, ZIM3
